Organism: Homo sapiens
Source: Enrichr library LINCS L1000 Chem Pert Consensus Sigs
Set type: genes differentially expressed after treatment with a drug or compound
Resource: https://maayanlab.cloud/sigcom-lincs/#/Download

Up-regulated or higher (240):
DCN, SLC31A1, ENC1, CALML5, ITM2A, STUB1, PLAAT3, CD200, PNP, SUMO3, CCNB1IP1, UGT2B17, G0S2, GTF3A, SRSF7, TIMM9, PRSS3, IGF1, NCALD, SLC3A1, DEGS1, PSAT1, PCK2, PSMG1, THBS2,
NAV3, ATP5PD, PTX3, YME1L1, CDH6, CD55, SNRPB, TCIM, EIF4EBP1, TCP1, NID2, CXCL14, PDE10A, RAB15, CLIC5, WTAP, ODC1, RBP1, GFPT2, GRB10, PROM1, SAR1B, CLDN3, RGS1, EEF1D,
RIPK2, SET, SLC16A4, CEBPG, KLF4, CNIH1, ARF6, RAB6A, JPT1, PDE4B, PTGIS, EEF1B2, IGF2BP3, AK1, RGS2, NSG1, DMAC2L, TDO2, MTHFD2, UFSP2, HLA-DRA, SLC25A15, STEAP1, SLC38A1, GDF15,
IL6, MS4A6A, XPOT, HDDC2, MALL, FABP1, CD14, UCHL3, RGS10, MPC1, VCAM1, SLC20A1, INHBE, PCNA, CXCL3, SEC24D, FUT8, ATF4, CXCL2, CASP1, JCHAIN, PRRG1, PRSS8, AREG, ATG3,
KDM5D, SRPX, ASNS, PRPF4, RPP40, LCN2, KLK6, PYCR1, HSPA13, OLFML3, ZNF277, LYRM4, F2RL1, ITGB1BP1, SLC12A8, FKBP14, GPX2, ITGBL1, DDIT3, ANXA3, SLC7A1, ARHGEF2, FCER1G, AOC1, ADAMTS5,
TRIB3, PSPH, STK24, RGS4, IFITM1, CHEK2, HSPA8, CDC42, NAMPT, TSPAN8, ARG1, ALOX5AP, TEAD4, VDAC1, SLC7A11, SLC39A14, PLAC8, PLBD1, MOCOS, EXOSC8, CTSS, KLF6, TMEM176B, SRPX2, NVL,
APBB2, HOMER1, KDELR3, PHGDH, LAMP5, RABEPK, RCAN1, MID1IP1, HGF, NNMT, VSIG4, CXCL8, TNFAIP6, AGR2, NEK3, PHLDA2, CD44, PRPSAP1, CTH, POMP, MPZL2, RIOX2, CAPN2, STC2, MDK,
LTF, ITGA5, IGFBP1, ABCA8, ADAMTS1, PFKP, ME2, RAN, ASS1, EIF2S2, GPX7, PLA2G2A, REEP1, CEACAM5, SLC1A5, IFITM3, TM4SF1, HIGD1A, NMD3, GRIA2, PTPN3, UGT2B15, TYMS, N4BP2L2, NXT1,
TMEM176A, RTRAF, GYG1, RWDD1, ATIC, CAPG, CHAC1, OPHN1, DDX42, ADK, BCAT1, SLPI, PPA1, SLC2A3, PDLIM3, EPYC, XBP1, LRRC17, LIF, FXYD5, CBS, PUF60, RPS4Y1, SLC4A4, HBB,
AEBP1, SST, AIMP2, CYCS, IFRD1, B4GALT4, CASP4, LOX, USP1, DEFB1, IFITM2, DDIT4, SHMT2, GCH1, COL3A1

Down-regulated or lower (237):
A2M AAMDC ABCA1 ABCC1 ABHD6 ACP5 ACTN4 ADGRE1 ADIPOR2 ADIRF ADO AKR7A2 AKR7A3 ALAS2 ALDH4A1 ALDH5A1 AMPD2 AQP3 ARID4B ARNT2 ATP10D ATP6V0E2 BAG3 BCAP31 BEX1
BRD2 BSG BTG1 CASP2 CCN2 CD40 CD46 CD59 CD9 CDC20 CDIPT CDKN1B CEMIP2 CES1 CETN2 CHD4 CHERP CIAO3 CLC CLU CNN3 COG7 COL4A3 CPA3 CSF2RB
CSRP2 CTSA CXCL13 CYP1B1 CYP4B1 DACH1 DGKZ DHCR24 DMPK DMXL2 DNAJC6 DSP DUOX1 ECHDC2 EGR1 EHD3 EIF4G1 ENPP2 ENPP4 FADS2 FAM117A FAM13B FAM3C FASTKD5 FGFR3
FHOD3 FLNA FN1 FRAT2 FST FUCA1 FXYD3 G6PD GABARAPL2 GCA GLUL GNG11 GOLGA8A GPNMB GRN GRWD1 GSN HMGB3 HPGD HYAL1 IARS2 IFI6 IFIT1 IP6K2 IRF6
IRS2 ITGA7 JAK1 KDELR1 KDM3A KDM5A KRT13 KRT15 KRT5 KRT6A LAMB2 LPCAT1 LTB LUC7L3 MAF MAGEA11 MAGEA12 MAGEA3 MAGEA6 MAMLD1 MAN2C1 MAPK13 MARCKS MCOLN1 MELK
MERTK MGST3 MINPP1 MLLT3 MMP9 MS4A1 MSMB MXI1 MYBL1 NDRG1 NPL NSDHL NUCB1 NUSAP1 OAZ2 PALLD PAN2 PAX5 PBX1 PBXIP1 PDK4 PEG10 PGAM1 PIGT PIK3IP1
PILRB PINK1 PLA2G7 PLCB1 PLK1 PLXNA3 PNISR PNKP PPIF PPOX PRAME PRDX2 PRKACB PSIP1 PVALB QPCT RAB38 RAMP1 RCBTB2 RERE RGL1 ROBO1 RRS1 RSRP1 RTN2
SCAND1 SCD SDC2 SELENOP SELP SERF2 SERPINI1 SGK1 SHC1 SLC25A1 SLC47A1 SLC6A8 SLC75A1 SMAD7 SMARCA1 SMC1A SNX1 SORD SORL1 SPINT2 SPOCK1 SPRR1B SPRR3 SREBF1 ST6GAL1
ST6GALNAC2 STX3 SYNM TACSTD2 TARBP1 TBC1D4 TBX3 TENT4A TENT5A TGFA TIAM1 TIMP3 TIPARP TKTL1 TLR4 TM7SF2 TMEM14A TMT1A TOPORS TPBG TPD52 TSPYL4 UBAP2 UBE2S UBR2
UNC45A VCL VCP WDTC1 WLS WWP2 ZCCHC14 ZDHHC13 ZMIZ1 ZNF185 ZNF350 ZSWIM8

Gene list: Amuvatinib
